MCF7_Obatoclax Mesylate_100nM_24h
Homo sapiens, Harmonizome dataset Sci-Plex Drug Perturbation Signatures

Obatoclax Mesylate 100nM perturbation in MCF7 cell line at 24h timepoint (Sci-Plex)

Set type: drug perturbation
Association: gene-drug perturbation associations by differential expression of gene following drug perturbation
Measurement: gene expression by RNA-seq

Increased expression (500):
PABPC1, GAPDH, GATA3, CSDE1, EEF2, USP32, MALRD1, POTEF, INPP4B, AGAP1, EVL, RPS2, RPS8, KRT18, MED13, CCND1, NR2F2, RPL12, RPS6, BPTF, SMIM14, CTNND2, RPL15, GREB1, RPS3,
TTC3, CALM1, FUT8, NRP1, EIF3A, KMT2A, LGALS3, TPT1, BCL2L1, ENO1, PSMA7, DSPP, ANK3, SRGAP1, REV3L, ZFP36L2, RPL13A, SEPTIN9, THSD4, EIF4B, CBX5, SMYD3, PTPRK, TMBIM6, SCUBE2,
MRPL13, TMEM150C, TUBB, ZNF217, HSP90AA1, LOC112694756, LRRC58, SLC25A24, GNAS, DAAM1, NUCKS1, NRCAM, RPS5, PRR14L, ERC2, RAP1A, ATP5F1B, ARTN, OSBPL10, YWHAB, HNRNPAB, NRIP1, MUC16, PRRC2C, XIAP,
RPLP0, ZBTB11, DEK, VPS72, MDGA2, TACC1, SKIL, CALM2, RSL24D1, KRT19, MSI2, KDELR1, RSL1D1, SCD, RACK1, TAOK1, PPIB, RPL18, POLA1, AGO2, TANC2, FTH1, ACBD6, CAND1, FLNA,
NPM1, GTF2I, NAV1, DIP2B, TRIM37, H3-3B, NINL, PGR, STC2, RB1CC1, PKN2, RPS12, SERF2, RPL10A, IER3, BRCA2, NECAB1, PARD6B, UBL4A, RPL32, KPNB1, TBC1D16, CREBBP, TNPO3, WASL,
HNRNPU, ACTR2, OAZ1, PPP1R15B, MYO1E, TXNIP, HDLBP, RDX, SHANK2, STK4, GNB1, ABR, KTN1, TCF25, KRT81, SYNCRIP, NEBL, ENAH, INO80D, LPP, PRKDC, UBE2H, SMG6, NHERF1, SLC7A2,
TMTC3, KDM5B, SLC12A2, BAZ1B, SYT12, MAPK8, PHACTR2, NFATC2, CANX, RBM3, STC1, RBM6, PPP1R12A, FGF13, MED12, MLXIP, ZNF791, RAB14, SCRN1, GNA14, TGOLN2, CD24, HLA-E, LPCAT1, STX16,
MYCBP2, FAM217B, CCSER2, HECTD1, ARF1, VPS13B, KIF5B, AURKA, RALGAPA2, FMN1, MACC1, PPP3CA, AREG, DDX18, HP1BP3, GULP1, CCDC6, RPS27, TMOD3, NCKAP5, MTPN, AGPAT3, CSNK2A2, GOLGA2, REST,
NUDT3, ATP5F1E, CALU, ABCA5, MAST4, HMGXB4, PSME4, DCLK1, BRD4, ZNF91, PDIA6, COP1, SUMO2, SRFBP1, RPSA, RPS18, TOM1L2, PTTG1IP, PSMB5, LDOC1, CARM1, ARPC2, SMIM44, SERBP1, UBA52,
METTL16, ELP4, RABGAP1L, LRRFIP1, GOLGB1, EPRS1, CXXC5, PRDX1, SRRM2, IREB2, CAPN8, HSP90AB1, RPS20, DDX5, JAK1, HNRNPD, GOLGA4, ADAM10, ARL6IP5, ZMYM2, OSBPL8, S100A11, KHSRP, RAD21, ENPP1,
UCP2, RPS17, RAD23B, IRF2BPL, AKAP11, TMSB10, TIAM1, VGLL4, CNPY2, ZKSCAN1, CEP128, MSRB1, RPL4, ZNF106, RPL23, COL4A5, SEC23IP, MARCKSL1, C14orf132, RC3H1, CEP290, GALNT6, DNAJC13, GOLGA3, PHPT1,
TRIP4, EEF1B2, DOCK5, ACTN1, ZHX1, NME3, ZFAND6, NOLC1, CDK4, KAT7, TPI1, PARK7, FAM120A, PARP1, ARFGEF2, ATP2A3, SET, CMBL, HSP90B1, AHCYL2, HEATR6, NUFIP2, NEMF, MCM4, RPL37A,
SLC7A1, UXS1, GNPNAT1, RPL8, PLA2G12A, VAMP8, ATP5MF, ARHGAP12, HIVEP2, HUWE1, TMEM64, SUPT4H1, RPS4X, SPAG9, WAC, ARHGEF3, TXNRD1, VEZF1, ITGB1, WIPF1, PBRM1, MAVS, CLU, SPTLC2, TUG1,
RPL35A, COX7A2, VEZT, RASSF8, NEDD8, WWP1, DCAF7, ZNF562, PLOD2, TCEAL4, NCAPG2, HYOU1, RHOD, TUFM, UBE3C, RAP2C, GABPB1, FOXN3, LDHA, DCAF6, RPL19, NSMCE1, NSD1, CRABP2, HELZ,
H2BC8, CNIH4, TBC1D2, ERG, ZNF407, UBA6, NMT1, BRD3, RAB2A, COX5B, ZCCHC8, RARS2, TRIM28, VPS39, EPN2, MCM7, RPLP2, HSPA9, TBL1X, FGD4, KLHDC10, C5orf24, TBX2, MDM2, ABTB2,
MTDH, ATXN7, PHACTR4, QSOX1, TBC1D8, NOP14, SSH1, DFFA, UGCG, ANAPC11, SHROOM2, BBX, RPS24, PRELID3B, SKIC3, GMDS, RPL31, GK5, PRIM2, PPM1G, ATP2B4, PURA, PHF14, TCERG1, CDPF1,
DCAF5, SAMD12, SGCG, ZNHIT1, LAMP2, ST8SIA4, ZNF277, PCYT1A, ABHD11, CCNE2, ANXA2, MYDGF, IFI27, PCNT, UFL1, ELOB, UBXN4, ATF5, SETX, ULK1, ECI1, TTPAL, RPL7L1, SLC25A5, ARFGEF3,
FHIT, VPS13D, AP3B1, MLLT10, RPL36AL, GATC, NOL10, ACADVL, MKLN1, HNRNPR, TMEM263, HOMER2, SCAMP2, NUP210L, SLC7A5, PHF3, SRSF11, RBM12, ZMAT2, ADISSP, PAPSS2, STAM2, ZHX3, DAND5, MRPS18B,
CDC42BPA, NT5DC2, SFSWAP, CHD1, CEP170, C6orf62, RUNDC1, SGPP1, DDX56, PRKCSH, TIMELESS, USP42, TACC2, ROCK2, RPL34, SH3BP5, EEIG2, HS6ST1, ZNF451, MARVELD2, COBLL1, UBE2B, HDGFL3, DLGAP5, GMPS,
HSCB, WASF2, TNRC6A, USP8, CHD3, EHBP1, CLIP1, CTSB, GDI2, NELFCD, WNK1, MGLL, SKI, SPAST, MAGI3, KIDINS220, RANBP2, CSRP1, DKC1, ACSS3, FOXO1, TRIM27, DNMT1, YBX3, PHB1

Decreased expression (500):
GFRA1, IFI6, WWOX, LARGE1, BCAS3, LRP1B, PPM1D, IGFBP5, NCOA3, PMEPA1, KRT8, AGR2, GPC6, RGS6, TUBD1, SIPA1L1, CELSR2, ESR1, SULF2, EMP2, PRKCE, TMCC1, GNGT1, VTI1A, UNK,
SRPK2, ERBB4, ADAMTS19, NCAM2, NPAS3, RPRD2, DLGAP3, GRHL2, CNKSR3, VMP1, BAZ1A, R3HDM2, XPO1, PARD3, TRPM7, RPS29, IQGAP1, ASH1L, NAALADL2, TNRC18, NFAT5, APPBP2, ARID4B, SIDT1, ATP2B1,
GLG1, PPP1R12B, PUM1, JARID2, CSTPP1, PLEC, NR6A1, MGAT5, CD81, PIP5K1A, ACTN4, ZNF638, UBR5, YWHAE, LDLR, ANKRD11, FZR1, PPP4R3A, HMCN1, RAD51B, CDK13, TBC1D9, DHCR7, CACNG4, CLASP1,
DNAJC1, ITPRID2, PTPRF, SDK1, RHPN2, LGALS3BP, TENM3, BIRC6, RPL37, CHD9, DLG1, HIPK1, WBP1L, STK24, PPP6R3, DLG5, SPG11, TRPS1, LLGL2, SND1, TFF1, NCOA2, RPL28, H1-10, TMPRSS4,
TPM4, CUX1, RHOBTB3, CLTC, PALLD, DOCK1, LY6E, ATXN7L1, FRMD5, RTF2, FAF1, PDS5A, ADCY1, GPATCH8, BSG, WWC1, C2CD5, HIVEP3, EAPP, SMURF1, TMED10, IGF1R, LETMD1, BMP7, MACF1,
UTRN, SLC3A2, SYT1, CCDC170, RPS6KB1, MTSS1, FOXK1, NSMCE2, AKAP8L, CALR, RNASE3, SFTPA2, SHISA9, LMNA, SLC25A29, KYNU, IRS1, ABL1, RREB1, RAB28, DTNB, TRA2A, SYNGAP1, SERPINA2, PDZRN3,
TPR, DYRK1A, PHF21A, MAD1L1, MECOM, STYXL1, SFXN2, FNDC3A, PPP1CA, ST6GALNAC2, TNKS2, MTCH2, CNOT2, EYA3, CCAR1, ACYP2, CD63, TAF2, SENP6, SETD1B, ATP8B1, IBTK, SYTL4, MAP7, TPD52,
KMT2C, RCOR1, MEIS2, PBX3, ZC3H18, SSBP2, STAT3, FOXP1, DNAJC11, PPM1E, CAPRIN1, PCLO, TAF15, KDM3B, EXOC6B, GPRC5A, CAPZA1, DST, TFDP2, PLEKHA6, STARD10, THRB, MAP4K4, NOS1AP, PCMT1,
ZHX2, DIP2C, EPS15L1, BCAS2, SCAF8, UBE2G1, RAPGEF1, GIGYF2, GPHN, CLCN3, DNASE2, TBC1D1, FANCA, HIP1, ZDHHC12, UBR2, NCOA6, ZNRF1, GINS1, DPY19L4, CHD6, LAPTM4A, ARHGAP44, MRPS11, SGMS1,
GSPT1, MAML3, GRN, PGPEP1, CBL, TEX14, ARMH3, ARHGAP32, SEC11A, EIF4G3, JAK2, FAM13B, EPCAM, SKA2, HLCS, CTBP2, KHDC4, ARHGAP35, NUMA1, ARMC9, MGP, BMPR1A, PERP, MYBL1, TRAK1,
STX6, KIAA1671, CHLSN, IDH2, PTGES2, EMC3, MACROD2, PPDPF, PRRC2B, SLC9A7, SAP130, TSC22D1, GSK3B, KCNK1, ZC3H14, FIGN, SIKE1, CENPP, COBL, KLHL20, FBXL18, ADGRV1, FUBP3, LRIF1, PRKCA,
P4HB, AIG1, TBC1D5, ATRAID, CLPTM1, MTHFD1L, HNRNPLL, CELSR1, ATP1A4, DEGS2, XPO4, SBF2, SHROOM3, USP15, CSE1L, MCMBP, EIF4G1, GCN1, CARMIL1, TTC28, EZH2, ASPM, MLLT3, FOCAD, UBE4B,
CA4, CERCAM, CYFIP1, SNRPA, DHDDS, ARHGAP10, NBEAL1, ZRANB3, ABHD17C, CDC73, ADCY9, RABGAP1, SETDB1, BZW2, SNX1, HACD2, TRIM33, GABPB2, TMTC2, ZMYM5, UGDH, KDM6A, PRKRIP1, RPS11, GPR137C,
CREM, MYO15B, EXOSC1, RAB6A, KCNK5, AMBRA1, CA8, NSD3, KAT6B, UBE2D3, CSPP1, TASP1, ESCO1, SAMTOR, CADM1, RAD9A, HAT1, PAFAH1B1, MAP4K5, AMZ1, RBPMS, LDLRAD4, SOS1, MYB, CERT1,
MPP2, GLYR1, TLK2, SLC25A26, DIAPH1, NAPEPLD, LUC7L, LRP10, EXT1, INTS2, PTRH2, MBTD1, SLC38A10, ESYT1, PDS5B, SLC35F5, SPATS2, FBXO42, DRAM1, HID1, STAU1, HSPA5, FN1, ARHGEF28, OGT,
ZNF609, IFT88, ARID1B, ANXA11, THOC2, PACSIN2, B4GALT1, RNF168, NUDC, HECW2, TAC4, PSMA5, ALMS1, TBCD, GSE1, FAF2, DDX17, RHOA, RPS25, ABCA2, HADHB, ARHGAP24, VPS13A, PDE7A, POC1B,
LIN54, DHX30, ATOSA, SCARB1, MCM3AP, WDR20, RNF139, ZSWIM5, EFL1, FOXJ3, CA12, TOP6BL, STAMBP, SUPT6H, ANO6, GTF2IRD1, STRN, UBE3A, NPDC1, SPATS2L, UBR3, SIK2, POLR2A, PAN3, PPM1H,
MAP3K5, PACS1, TARBP1, DCAF1, ZNRF2, SRGAP2, RMI1, PRPF40B, H2AC6, VCL, PICALM, USPL1, RABGEF1, SLC25A16, LARP4B, TIAL1, WHRN, ATP5MC1, FRYL, AEBP2, SLC75A1, NFATC3, BLTP2, PIGT, CDK5RAP2,
ICA1, CAMK2G, CACNA1C, PLEKHA8, SLC25A21, RBM23, ZBTB35, CTNNA3, ST3GAL3, ARCN1, CDC42BPB, CENPN, NHSL1, ARFGEF1, ARID3A, BRD10, SLTM, CATSPERG, ATG4B, PDK3, AHI1, ABCC3, MAN2C1, PLCB1, RNF130,
ABI2, SDC4, GDE1, SEM1, PPP2R2D, PSME3IP1, KIAA1217, HNRNPM, LITAF, RTTN, RPRD1A, MRTFA, MTOR, PTPRG, MARCHF6, UNKL, MCM9, EDRF1, ATL3, GINM1, NPLOC4, ZNF730, FKBP3, ITFG1, MBD5
